LJP008 PC3 24H-LY2603618-10
Homo sapiens, Enrichr library LINCS L1000 Chem Pert

Set type: genes differentially expressed after treatment with a drug or compound
Resource: https://clue.io/

Up-regulated or higher (28):
HOMER2, KLF2, SQLE, GLS, EBP, DUSP1, H2BC12, AKR1C3, FOLR1, MBTPS1, MFAP5, MSMO1, VDAC1, OLR1, AMIGO2, GALNT6, LDLR, STK38L, P4HTM, ABHD4, FABP4, INSIG1, DHCR7, BZW2, LYN,
BASP1, CSRP1, FLNA

Down-regulated or lower (53):
MAOB, COL3A1, HLA-DPA1, CEACAM7, EPS8, AUTS2, SERPINF1, CKB, PRKAR2B, XIST, F2RL1, LAPTM4B, SGK1, CAMK2N1, LUM, HLA-DPB1, COL6A1, RNF144A, MATN2, MT1M, LAMB1, TNC, IFITM1, SFRP1, MT1E,
NELL2, ENPP2, COL15A1, HEY1, TSPAN4, NR2F1, HOXB6, GJA1, HOXB2, IGFBP4, HLA-DQB1, GAGE3, EDNRB, VCAN, WNT5A, LRRC17, COL6A3, TFPI2, DCN, HTRA1, HOXC6, RGS2, MBOAT7, FST, HOXB7,
PTPN13, IGF1, COL6A2
